# LJP009 HA1E 24H-BX-795-10

Organism: Homo sapiens
Source: Enrichr library LINCS L1000 Chem Pert
Set type: genes differentially expressed after treatment with a drug or compound
Resource: https://clue.io/

Up-regulated or higher (34):
- HOXA5 (homeobox A5)
- PRG2 (proteoglycan 2, pro eosinophil major basic protein)
- CHI3L1 (chitinase 3 like 1)
- CCL2 (C-C motif chemokine ligand 2)
- ANK3 (ankyrin 3)
- BEX3 (brain expressed X-linked 3)
- CD9 (CD9 molecule)
- CTSS (cathepsin S)
- CXADR (CXADR cell adhesion molecule)
- NFKBIA (NFKB inhibitor alpha)
- BIRC3 (baculoviral IAP repeat containing 3)
- CYP1B1 (cytochrome P450 family 1 subfamily B member 1)
- LTB (lymphotoxin beta)
- TFAP2A (transcription factor AP-2 alpha)
- PERP (p53 apoptosis effector related to PMP22)
- HPGD (15-hydroxyprostaglandin dehydrogenase)
- ANXA1 (annexin A1)
- CYTH1 (cytohesin 1)
- TNFAIP2 (TNF alpha induced protein 2)
- FOXG1 (forkhead box G1)
- MAP7 (microtubule associated protein 7)
- IFIH1 (interferon induced with helicase C domain 1)
- PBX1 (PBX homeobox 1)
- SQSTM1 (sequestosome 1)
- TNFSF10 (TNF superfamily member 10)
- WDTC1 (WD and tetratricopeptide repeats 1)
- TP63 (tumor protein p63)
- XIST (X inactive specific transcript)
- RBM47 (RNA binding motif protein 47)
- CSF2RB (colony stimulating factor 2 receptor subunit beta)
- HEBP1 (heme binding protein 1)
- CXCL8 (C-X-C motif chemokine ligand 8)
- VCAM1 (vascular cell adhesion molecule 1)
- ADD3 (adducin 3)

Down-regulated or lower (43):
ASS1 AXL BNIP3 BZW2 CA12 CD24 CD99 COL11A1 COL9A3 DDX3Y EIF1AY FHL2 FOSL1 FOSL2 GNAS HMGCS1 HSPA6 IGFBP3 KDM5D LMCD1 LOX MAGEA3 MAGEA6 MFAP5 MTHFD2
MYC NREP NRN1 PFKP PLN PRSS23 RPS4Y1 RRP12 S100P SERPINE1 SLC2A1 SLC7A5 SRSF6 TGFBI THBS1 TNS1 TUBB2A VLDLR
